Set: Markers Of Medial Geniculate Complex In Dorthal Thalamus PMID22996553
Species: Homo sapiens
Database: Enrichr library HDSigDB Human 2021
Study: PMID:22996553
Set type: gene signatures collected for Huntington's disease research
Resource: https://www.hdinhd.org/

Genes (21):
BNC2 C1QTNF12 CCDC39 CYP4F11 CYP4F12 CYP4F2 EBF3 GATA2 H1-1 IGFBP4 IRX2 MC4R NPNT PLSCR5 PROC STAC TEKT3 TFAP2D TRAPPC3L USH2A VAMP1
